# Chaf1B Akata Ebv Burkitt GSE148910 1

Organism: Homo sapiens
Source: Enrichr library RNAseq Automatic GEO Signatures Human
Set type: genes differentially expressed between conditions of a GEO RNA-seq study

Up-regulated or higher (250):
AC104057.1, ACBD7, ACSF3, ACTL6A, ALDH6A1, AMMECR1, ANKRD36BP2, ANKZF1, ANTKMT, AP1AR, ARHGAP11A, ARID2, ARMH4, ASNS, ASZ1, ATF4, ATP5MC2, ATP9B, AZGP1, AZGP1P1, BBS4, BCHE, BEST3, BTBD3, BTN3A2,
CACFD1, CADPS, CAPN10, CARF, CARS1, CBS, CCDC144A, CCDC144BP, CCDC85A, CD81, CDC25C, CEBPB, CEBPG, CENPC, CEP85, CEP97, CHD2, CHEK2, CHMP7, CIRBP, COL14A1, COL18A1, CTB-133G6.1, CTH, CXCR4,
CYB5A, DDIT3, DDIT4, DEPTOR, DHPS, DMTF1, DPH7, DVL1, DYRK1A, DYRK2, ECT2, EID2B, EIF2AK3, EML6, ERCC5, ERN1, EXOSC8, FAM167A, FANCD2, FDXACB1, FRMD3, GAB1, GMPPB, GNPTAB, GPLD1,
GPT2, GRK2, GSDME, GSTZ1, H2AC11, H2AC13, H2AC14, H2AC15, H2AC16, H2AC21, H2AC4, H2AC6, H2AC7, H2AC8, H2BC10, H2BC11, H2BC12, H2BC12L, H2BC13, H2BC15, H2BC17, H2BC26, H2BC4, H2BC5, H2BC7,
H4C11, H4C8, H4C9, HAGHL, HAUS8, HBP1, HDAC6, HLA-DPB2, HMGB2, HPS4, HRK, HSD17B8, HSPA13, HYCC1, IFRD1, IGKJ2, IGKJ5, INHBC, INHBE, KANSL1L, KAT8, KATNBL1, KCNK12, KIF21B, KIF22,
KLF15, KLHL9, LCORL, LONP1, LRRC23, LSS, LUC7L3, MAK16, MCTP2, MEX3C, MKRN3, MPHOSPH9, MTBP, MTHFD2, MTX3, MXD3, MYB, NANP, NCAPH, NFATC4, NFE2L1, NHLRC4, NOL9, NR1D2, NUF2,
OSGEPL1, PCK2, PDIK1L, PDK1, PELI1, PHF14, PIF1, PIK3IP1, PIM1, PIM2, POLR3E, PPM1M, PPP3CC, PRDM15, PTAR1, PTGES, PTPRE, PYHIN1, QTMAN, RAB3GAP1, RAB3IP, RAG2, RBFA, RBL2, RCCD1,
REXO2, RIMKLB, RIMS2, RIMS3, RNF187, ROR1, RP1-34B20.21, RP11-1023L17.1, RP11-1415C14.3, RP11-313J2.1, RP11-328P23.3, RP11-437B10.1, RP11-466H18.1, RP11-641D5.1, RUMY1, RUMY2, RUMY4, S100Z, SAMD12, SECISBP2, SETD6, SHMT2, SKA2, SLC19A1, SLC22A23,
SLC39A9, SLC43A1, SLC60A2, SLC7A11, SLF1, SMG1P1, SMG1P2, SMG1P4, SNAPC3, SNHG32, SOX11, SPC24, SPRING1, SPSB3, SRBD1, STS, TAGAP, TBL1X, TCERG1, THAP3, THAP5, TIFA, TMEM129, TMEM267, TMEM39A,
TMEM68, TRIP13, TRMT11, TSC22D3, TSEN15, TUBD1, TXNDC5, VEGFA, WSB1, XKR6, YEATS4, YPEL1, ZBTB14, ZBTB48, ZBTB5, ZNF101, ZNF121, ZNF273, ZNF329, ZNF33A, ZNF529, ZNF550, ZNF595, ZNF718, ZNF724

Down-regulated or lower (250):
IFI35, NQO2, ARHGAP24, HLA-DMA, PDE2A, PARD3, CPNE5, DNAJB1, NLRP4, APOL3, DPY19L2P2, MYO10, ETV7, CNNM4, IFI27, DHX58, PARP12, SHFL, MOV10, COL9A2, MYH7, IRF7, ECPAS, TAP1, LDLRAD4,
DHRS2, PTPRS, ZNF518B, OAS2, CACNA1I, HLA-DMB, PKNOX1, TEX14, ZNF300, CYBB, VCL, AHNAK, PHF11, CHRNA6, DENND5B, SVIL, RSAD2, CMPK2, SMIM14, PMFBP1, ISG15, IRF4, DDX60, PARP16, STAT2,
RP11-492D6.3, CXCL9, WSCD1, ABCG2, ELF4, EPB41L1, UBA7, HLA-E, AKR1B15, RASA3, SH2D4B, PML, PARP9, FAM153B, ABCC4, SLC7A7, IFI44, CDKN1A, THRSP, OTOF, SQOR, VIL1, GSTM2, ADAD2, RP11-308D16.2,
ZNF80, SAMD9, ZC3HAV1, TIMD4, KCNN2, RETREG1, USP18, COL19A1, APOBEC3G, VPREB1, PARP10, YAP1, UNC93B1, RIGI, DDR1, SP140L, PROX1, GBP5, MOCOS, BPIFB2, TNFSF10, RNF213, EHD3, NPC1, ATP9A,
CUEDC1, STAT1, TFEC, ACSBG1, ARID3A, HSD17B11, KLHL14, ACY3, BASP1, PLD4, TBX10, AHNAK2, IL15, IFIT1, EHD4, NRCAM, MCF2L, FGF14, AC126365.1, LAMA3, COL16A1, IFITM1, MYBPH, NAPSB, SPMIP9,
ABI3, TMEM178B, DEPP1, HLA-DPA1, MAP2K5, MED9, IFIT3, ID2, ADAR, KIFC3, RGS8, MITF, WFS1, DST, DLL1, TRPM4, ST3GAL6, CTSV, EPHX2, IFI6, IFI44L, TRIM5, KIAA2012, CAPN14, CTSZ,
NEDD4L, TRIM22, SATB2, FGF4, H3-4, RILPL2, PARD6G, ADGRV1, SEPTIN5, IFIH1, BMF, MX2, CD180, CNR2, TKTL1, FIRRM, CEACAM22P, STPG4, HNRNPLL, MAP3K8, FLNC, HECW2, SMARCD3, GAS7, SP110,
CACNA1H, LHFPL2, TPH2, FBXO36P1, ALG1L15P, MILR1, FGD4, BST2, KLHL13, PLCB3, TRIM25, ADAM19, FBP2, RP11-844P9.2, SP140, ITGB6, LRRC14B, ID4, DNAH3, MYH14, RP3-359N14.1, UBE2L6, SPN, STAB2, RAB44,
PEG3, IQGAP2, CXCL10, SCAMP5, ZC3H12D, LIPH, WDFY4, SAMHD1, THEMIS2, ZFP90, HTR3A, TBC1D9, EIF2AK2, SPATS2, KANK2, ACE, SAMD9L, LAMB3, CHM, TMEM200B, LGALS3BP, RNF19B, FCGR2B, DCT, IFIT2,
CEACAM20, CEP112, GRB7, CCL3L3, ELOVL3, SHROOM4, PLEK, NLRP7, CGREF1, ECE1, SEMA4D, COL26A1, RP11-197B12.1, ITGB7, TRIM69, OASL, RP11-10O17.1, OAS1, SPMAP2, PCCA, DTX3L, MAP3K7CL, IRF9, HELZ2, CYTH4

Study: GSE148910
